Organism: Homo sapiens
Source: Harmonizome dataset LINCS L1000 CMAP Signatures of Differentially Expressed Genes for Small Molecules
Set type: small molecule perturbation
Association: gene-small molecule associations by differential expression of gene following small molecule perturbation
Measurement: gene expression by L1000 assay

Increased expression (29):
SCD, PLA2G2A, FCMR, ARPC4, MAP1B, PHGDH, C1R, GDI2, CLU, ENO2, AXL, DDX17, COASY, GRB10, C1S, EIF5A, PER2, GRWD1, CST3, IL7R, M6PR, PCDH9, SRSF6, CTSB, AKAP12,
1060P11.3, REG1A, TM9SF3, FOSL1

Decreased expression (61):
- GNA15 (G protein subunit alpha 15)
- H2AC6 (H2A clustered histone 6)
- SIK1 (salt inducible kinase 1)
- MEIS2 (Meis homeobox 2)
- ADCY7 (adenylate cyclase 7)
- TTN (titin)
- CST6 (cystatin E/M)
- CXCL14 (C-X-C motif chemokine ligand 14)
- RTN2 (reticulon 2)
- PNMA2 (PNMA family member 2)
- CEACAM6 (CEA cell adhesion molecule 6)
- DPP4 (dipeptidyl peptidase 4)
- CRABP2 (cellular retinoic acid binding protein 2)
- DNMT3A (DNA methyltransferase 3 alpha)
- PROM1 (prominin 1)
- LPL (lipoprotein lipase)
- DLK1 (delta like non-canonical Notch ligand 1)
- DUSP11 (dual specificity phosphatase 11)
- H1-2 (H1.2 linker histone, cluster member)
- TPD52L1 (TPD52 like 1)
- PIK3CA (phosphatidylinositol-4,5-bisphosphate 3-kinase catalytic subunit alpha)
- DAPK1 (death associated protein kinase 1)
- SNX7 (sorting nexin 7)
- CPM (carboxypeptidase M)
- RFTN1 (raftlin, lipid raft linker 1)
- FHOD3 (formin homology 2 domain containing 3)
- PEG10 (paternally expressed 10)
- RET (ret proto-oncogene)
- SCGB1D2 (secretoglobin family 1D member 2)
- THBS1 (thrombospondin 1)
- MX1 (MX dynamin like GTPase 1)
- UBE3B (ubiquitin protein ligase E3B)
- SWAP70 (switching B cell complex subunit SWAP70)
- ASCL1 (achaete-scute family bHLH transcription factor 1)
- MN1 (MN1 proto-oncogene, transcriptional regulator)
- SCGB2A1 (secretoglobin family 2A member 1)
- MLLT3 (MLLT3 super elongation complex subunit)
- FOS (Fos proto-oncogene, AP-1 transcription factor subunit)
- CEACAM1 (CEA cell adhesion molecule 1)
- RGS1 (regulator of G protein signaling 1)
- TENT4A (terminal nucleotidyltransferase 4A)
- IGL (immunoglobulin lambda locus)
- MYO1B (myosin IB)
- MSMB (microseminoprotein beta)
- NEB (nebulin)
- SAMSN1 (SAM domain, SH3 domain and nuclear localization signals 1)
- PTGIS (prostaglandin I2 synthase)
- CKM (creatine kinase, M-type)
- MFAP2 (microfibril associated protein 2)
- SCGB2A2 (secretoglobin family 2A member 2)
- PELI1 (pellino E3 ubiquitin protein ligase 1)
- DSP (desmoplakin)
- OGFRL1 (opioid growth factor receptor like 1)
- EGFL6 (EGF like domain multiple 6)
- ST6GALNAC5 (ST6 N-acetylgalactosaminide alpha-2,6-sialyltransferase 5)
- RBP1 (retinol binding protein 1)
- GAS1 (growth arrest specific 1)
- ACKR3 (atypical chemokine receptor 3)
- COL3A1 (collagen type III alpha 1 chain)
- LAMP5 (lysosome associated membrane protein 5)
- LXN (latexin)

Gene set: BRD-K30647638_5-amino-1-tert-butyl-3-(naphthalen-1-ylmethyl)-1H-pyrazole-4-carbonitrile CALI-091-1_A549_24.0_h_10.0_um
